Set: Wnt somatic molecules germline alterations, PMC5547940 (Table1)
Species: Homo sapiens
Database: Enrichr library Table Mining of CRISPR Studies
Study: PMC5547940
Set type: hits from tables of published CRISPR screens

Genes (34):
- APC (APC regulator of Wnt signaling pathway)
- AXIN2 (axin 2)
- CCDC88C (coiled-coil and HOOK domain protein 88C)
- CELSR1 (cadherin EGF LAG seven-pass G-type receptor 1)
- CTNNB1 (catenin beta 1)
- DVL1 (dishevelled segment polarity protein 1)
- DVL2 (dishevelled segment polarity protein 2)
- DVL3 (dishevelled segment polarity protein 3)
- FZD4 (frizzled class receptor 4)
- FZD5 (frizzled class receptor 5)
- FZD6 (frizzled class receptor 6)
- LRP5 (LDL receptor related protein 5)
- LRP6 (LDL receptor related protein 6)
- NDP (norrin cystine knot growth factor NDP)
- PORCN (porcupine O-acyltransferase)
- PRICKLE1 (prickle planar cell polarity protein 1)
- PRICKLE2 (prickle planar cell polarity protein 2)
- RNF43 (ring finger protein 43)
- ROR2 (ROR family WNT receptor 2)
- RSPO1 (R-spondin 1)
- RSPO2 (R-spondin 2)
- RSPO3 (R-spondin 3)
- RSPO4 (R-spondin 4)
- SFRP4 (secreted frizzled related protein 4)
- SOST (sclerostin)
- VANGL1 (VANGL planar cell polarity protein 1)
- VANGL2 (VANGL planar cell polarity protein 2)
- WNT1 (Wnt family member 1)
- WNT10A (Wnt family member 10A)
- WNT10B (Wnt family member 10B)
- WNT3 (Wnt family member 3)
- WNT4 (Wnt family member 4)
- WNT5A (Wnt family member 5A)
- WNT7A (Wnt family member 7A)
